# LJP009 A375 24H-PF 573228-1.11

Organism: Homo sapiens
Source: Enrichr library LINCS L1000 Chem Pert
Set type: genes differentially expressed after treatment with a drug or compound
Resource: https://clue.io/

Up-regulated or higher (39):
- ABCA8 (ATP binding cassette subfamily A member 8)
- ADD3 (adducin 3)
- ALDOA (aldolase, fructose-bisphosphate A)
- ANK3 (ankyrin 3)
- AZGP1 (alpha-2-glycoprotein 1, zinc-binding)
- BRD4 (bromodomain containing 4)
- BST2 (bone marrow stromal cell antigen 2)
- CD36 (CD36 molecule (CD36 blood group))
- CHIC2 (cysteine rich hydrophobic domain 2)
- CXCL10 (C-X-C motif chemokine ligand 10)
- CXCL11 (C-X-C motif chemokine ligand 11)
- DDC (dopa decarboxylase)
- DMAC2L (distal membrane arm assembly component 2 like)
- FGFR2 (fibroblast growth factor receptor 2)
- GATA3 (GATA binding protein 3)
- GCH1 (GTP cyclohydrolase 1)
- GIMAP4 (GTPase, IMAP family member 4)
- H1-2 (H1.2 linker histone, cluster member)
- HLA-DQA1 (major histocompatibility complex, class II, DQ alpha 1)
- IFI44L (interferon induced protein 44 like)
- IKZF1 (IKAROS family zinc finger 1)
- ISOC1 (isochorismatase domain containing 1)
- KRT8 (keratin 8)
- LBH (LBH regulator of Wnt signaling pathway)
- LPL (lipoprotein lipase)
- MME (membrane metalloendopeptidase)
- MX2 (MX dynamin like GTPase 2)
- MXRA5 (matrix remodeling associated 5)
- PBX1 (PBX homeobox 1)
- PDLIM1 (PDZ and LIM domain 1)
- PEG10 (paternally expressed 10)
- PLAC8 (placenta associated 8)
- RCAN1 (regulator of calcineurin 1)
- RHOBTB3 (Rho related BTB domain containing 3)
- SERPINB9 (serpin family B member 9)
- SLC5A6 (solute carrier family 5 member 6)
- ST6GALNAC5 (ST6 N-acetylgalactosaminide alpha-2,6-sialyltransferase 5)
- TMPRSS3 (transmembrane serine protease 3)
- TNFAIP6 (TNF alpha induced protein 6)

Down-regulated or lower (29):
TCN1, RTN2, CDC25A, LRP4, EPHA3, NDRG1, BASP1, CADM1, S100A8, S100A9, ODC1, AQP3, TEX10, YWHAE, GM2A, LCN2, CSTA, FKBP11, FST, HES1, CEACAM6, GRB7, SPRR1A, IGF1R, S100A2,
KIT, IGHD, CD9, ALDH1A3
